Lumateperone (tosylate)_NCI-H460
Homo sapiens, Harmonizome dataset Tahoe Therapeutics Tahoe 100M Perturbation Atlas

Lumateperone (tosylate) perturbation in NCI-H460 cell line (Tahoe Therapeutics)

Set type: drug perturbation
Association: gene-drug perturbation associations by differential expression of gene following drug perturbation
Measurement: gene expression by RNA-seq

Increased expression (100):
PDE4D, PM20D1, ASPH, CD55, COL5A2, NAMPT, CDH11, PDLIM5, PSD3, PDE10A, GRAMD1B, MYOF, SPTBN1, TRIO, EFNA5, KYNU, PITPNC1, SH3KBP1, GDA, HSP90AA1, EZR, CXCL8, ELL2, HSP90AB1, DOCK4,
PRKN, TGFBR1, SLC39A8, ATP2B1, COL8A1, BZW1, EPB41L3, DYNC1H1, RAB3B, NPM1, BASP1, SLC2A13, DST, TXNRD1, SPOCK1, ADARB2, P3H2, CENPF, DPP10, COL4A5, CD109, DCBLD2, NT5C2, RASSF8, HNRNPA2B1,
TNFAIP3, HSPD1, FN1, TOP2A, INHBA, NEK7, RGS2, SLC38A2, ZEB2, ERRFI1, PTPN14, TPR, LSAMP, ABL2, IL6, PPFIBP1, FNDC3B, DGKD, ESYT2, ARHGEF7, ATXN1, PRELID2, DOCK5, HSPA8, STAG2,
ZSWIM6, TPM3, ZBTB38, HNRNPA1, GBE1, SLF1, SLC7A2, CACNA2D3, MAML3, EEF1A1, AGTPBP1, EPHA4, NR4A2, RERE, TFPI2, HNRNPU, FMNL2, ANTXR1, PJA2, SNCA, TMX4, ATP2C1, BCAR3, BMP6, NRG1

Decreased expression (100):
- GAPDH (glyceraldehyde-3-phosphate dehydrogenase)
- FTL (ferritin light chain)
- RPS6 (ribosomal protein S6)
- RPL31 (ribosomal protein L31)
- RPS23 (ribosomal protein S23)
- TMSB10 (thymosin beta 10)
- HSP90B1 (heat shock protein 90 beta family member 1)
- VIM (vimentin)
- RPL35A (ribosomal protein L35a)
- MDM2 (MDM2 proto-oncogene)
- RPS19 (ribosomal protein S19)
- P4HB (prolyl 4-hydroxylase subunit beta)
- RPS27 (ribosomal protein S27)
- RPLP1 (ribosomal protein lateral stalk subunit P1)
- RPL37A (ribosomal protein L37a)
- PTMA (prothymosin alpha)
- RPS29 (ribosomal protein S29)
- SCD (stearoyl-CoA desaturase)
- RPL5 (ribosomal protein L5)
- RPS13 (ribosomal protein S13)
- TPT1 (tumor protein, translationally-controlled 1)
- RPS21 (ribosomal protein S21)
- HERC4 (HECT and RLD domain containing E3 ubiquitin protein ligase 4)
- RPL9 (ribosomal protein L9)
- RPS8 (ribosomal protein S8)
- GNAS (GNAS complex locus)
- HSPA5 (heat shock protein family A (Hsp70) member 5)
- S100A6 (S100 calcium binding protein A6)
- RPS25 (ribosomal protein S25)
- RPS27A (ribosomal protein S27a)
- ADGRD1 (adhesion G protein-coupled receptor D1)
- RPL38 (ribosomal protein L38)
- RPS11 (ribosomal protein S11)
- RPS10 (ribosomal protein S10)
- IGFBP3 (insulin like growth factor binding protein 3)
- RPS14 (ribosomal protein S14)
- RPL7A (ribosomal protein L7a)
- RPL26 (ribosomal protein L26)
- RPS24 (ribosomal protein S24)
- RPS16 (ribosomal protein S16)
- RPS15 (ribosomal protein S15)
- RPL23 (ribosomal protein L23)
- INTS6 (integrator complex subunit 6)
- HILPDA (hypoxia inducible lipid droplet associated)
- RPL34 (ribosomal protein L34)
- RPL36 (ribosomal protein L36)
- RBMS3 (RNA binding motif single stranded interacting protein 3)
- HLA-A (major histocompatibility complex, class I, A)
- FTH1 (ferritin heavy chain 1)
- RPLP2 (ribosomal protein lateral stalk subunit P2)
- ASH1L (ASH1 like histone lysine methyltransferase)
- ASTN2 (astrotactin 2)
- RPL19 (ribosomal protein L19)
- RPL36A (ribosomal protein L36a)
- RPS12 (ribosomal protein S12)
- RPL11 (ribosomal protein L11)
- RPL28 (ribosomal protein L28)
- RPL37 (ribosomal protein L37)
- RPS5 (ribosomal protein S5)
- NCKAP5 (NCK associated protein 5)
- PFN1 (profilin 1)
- S100A10 (S100 calcium binding protein A10)
- PABPC1 (poly(A) binding protein cytoplasmic 1)
- TMEM165 (transmembrane protein 165)
- RPS2 (ribosomal protein S2)
- RPS17 (ribosomal protein S17)
- PKM (pyruvate kinase M1/2)
- GOLGA4 (golgin A4)
- PDIA3 (protein disulfide isomerase family A member 3)
- NBEAL1 (neurobeachin like 1)
- EEF2 (eukaryotic translation elongation factor 2)
- DSTN (destrin, actin depolymerizing factor)
- LMNA (lamin A/C)
- DENND1A (DENN domain containing 1A)
- LRRFIP1 (LRR binding FLII interacting protein 1)
- PAIP2 (poly(A) binding protein interacting protein 2)
- RCOR1 (REST corepressor 1)
- POLR2A (RNA polymerase II subunit A)
- RAP1B (RAP1B, member of RAS oncogene family)
- PPIB (peptidylprolyl isomerase B)
- RPS3 (ribosomal protein S3)
- ATP5F1B (ATP synthase F1 subunit beta)
- ACBD3 (acyl-CoA binding domain containing 3)
- UBC (ubiquitin C)
- SLC25A37 (solute carrier family 25 member 37)
- NUFIP2 (nuclear FMR1 interacting protein 2)
- RACK1 (receptor for activated C kinase 1)
- SBF2 (SET binding factor 2)
- HLA-B (major histocompatibility complex, class I, B)
- ZNF207 (zinc finger protein 207)
- VDAC1 (voltage dependent anion channel 1)
- TAF15 (TATA-box binding protein associated factor 15)
- HM13 (histocompatibility minor 13)
- CUX1 (cut like homeobox 1)
- MAP3K2 (mitogen-activated protein kinase kinase kinase 2)
- GFPT1 (glutamine--fructose-6-phosphate transaminase 1)
- ERO1A (endoplasmic reticulum oxidoreductase 1 alpha)
- HERPUD1 (homocysteine inducible ER protein with ubiquitin like domain 1)
- SCFD1 (sec1 family domain containing 1)
- NALF1 (NALCN channel auxiliary factor 1)
